Silenced gene: ZC3HAV1L
Species: Homo sapiens
Database: CM4AI KOLF21J CRISPRi Gene Perturbation Atlas, Harmonizome

Up-regulated genes (229):
NIPSNAP3B, ANGPTL6, TRAPPC4, CMTM5, LIPT2, NDRG1, TNFRSF13C, UBQLN3, CRYBB2, SHOX2, ADAD2, VIT, ATP11B, RNF19B, SERPINB3, TCAP, CARD6, IRX5, PPP1R14D, DNAH8, CDHR1, DDX53, KRTAP5-2, CAPN9, ITGB7,
RUNX3, NAA25, ZNF705A, OCM, RNF17, SLC5A7, ADAM29, OR2A7, RANBP1, TMEM176A, CEACAM5, PNOC, FAM3D, GAPT, SLC35A1, ZEB2, SLC6A12, ADGB, NRARP, ACE2, GIPC3, CCN4, ARHGEF1, UNC119B, GRXCR2,
GJC2, TBC1D2B, GARIN6, MYMK, GPR68, PECAM1, OTOF, CLEC9A, EXTL1, TMPRSS6, PIH1D2, C5orf46, DNAJC5B, C9orf152, RSPO1, TBC1D3L, EXOC3L1, COX7B2, SDSL, KIF12, TEX13B, SPAG9, LAMP3, CHRDL2, FHIP1B,
ASB5, GPR83, STAP1, GFAP, GUCY2D, DRD5, H2AZ1, ARRDC2, COL6A5, DHDH, GFRA3, ZAR1L, PLA2G2C, PTH1R, SLC25A51, PRR35, PDS5B, LY6H, LCN2, SLC28A3, DNAJC5G, SNX2, TSPO2, CXorf65, DCAF8L2,
SPAM1, GPR61, AZGP1, LYPD5, ETNPPL, NRGN, NFILZ, POTEI, TDRD6, MTX3, MEOX1, TBL1X, CARD16, SPATA31H1, INTS5, NELFA, CDH6, TBXT, ABLIM3, SLITRK1, IGFL3, KLK12, METTL1, CHMP5, ETV2,
HLA-DPA1, EEF1A1, TPPP3, PCDHA6, KCNIP3, IDH2, ASCL3, EBP, KIF5A, ODAD1, ANKRD55, OPHN1, SRMS, OPN1SW, BCAS1, IL17B, SMN2, BHLHA9, KCNRG, MINDY4B, GPR20, ANKRD66, SNRNP27, LGR5, UCN,
C2orf78, SERPINA11, MAG, TRPC5OS, KIAA2012, SIGLEC5, PLVAP, KPNA5, SCNN1B, UGT2B15, NAIP, AMIGO3, EMB, LMNTD1, RPL3L, TNFSF15, NOTUM, HBZ, RNF8, CCDC154, PASD1, CHI3L1, SYCP1, COL2A1, TRIOBP,
WFDC2, LURAP1L, ANXA8, C1orf52, TMEM190, PLET1, CDCA7, SPOCK2, PAX6, TMED6, KCNV1, SOST, GRIN2B, XPNPEP2, SOAT2, SPON2, PPP1R14C, SLAMF7, MAP3K2, TMEM191B, LDLRAD4, NCK2, HBA2, FOXC1, RIMS1,
KLLN, FAM162A, NRN1, BTN3A2, ERAP2, WT1, RNF222, CHRNB2, ID1, FUBP3, ARMH2, GSTT2, HAND1, C12orf43, OR2T8, CFAP45, SAA1, FAR1, CLEC5A, SULT6B1, CSAG1, ZHX3, USO1, TPPP, TMEM80,
RHCG, ZNF445, C3AR1, PTPRC
